Organism: Homo sapiens
Source: Enrichr library LINCS L1000 Chem Pert
Set type: genes differentially expressed after treatment with a drug or compound
Resource: https://clue.io/

Up-regulated or higher (54):
AAGAB, AAK1, ACOX1, ACSBG1, ADGRE5, ALG8, ANKRD17, ARID3B, ARL6IP1, ATP2B1, BCL2L10, BTBD3, BTF3P11, C11orf71, C2orf68, C2orf72, CA4, CACNG4, CACNG5, CACTIN, CALM1, CAPN10, CAPN9, CARMIL1, CCL5,
CDC40, CEP72, CHD8, CLCN4, CNOT6, DKK3, EAF2, EFR3B, EHMT1, FAM149B1, FERMT2, GAPDH, HDAC6, HGF, IL22RA1, INF2, IRF7, KIF5C, MAPKBP1, PKP3, SH3BP5, SLC5A6, SMNDC1, TCEA2, TCERG1,
UTP14A, ZNF821, ZSCAN18, ZSCAN2

Down-regulated or lower (16):
- LAMB4 (laminin subunit beta 4)
- DUSP1 (dual specificity phosphatase 1)
- PKIG (cAMP-dependent protein kinase inhibitor gamma)
- EYA2 (EYA transcriptional coactivator and phosphatase 2)
- HADHA (hydroxyacyl-CoA dehydrogenase trifunctional multienzyme complex subunit alpha)
- MELK (maternal embryonic leucine zipper kinase)
- TMT1A (thiol methyltransferase 1A)
- ABHD2 (abhydrolase domain containing 2, acylglycerol lipase)
- ATP8B2 (ATPase phospholipid transporting 8B2)
- KAZN (kazrin, periplakin interacting protein)
- BEX4 (brain expressed X-linked 4)
- SLC26A1 (solute carrier family 26 member 1)
- BIRC3 (baculoviral IAP repeat containing 3)
- OTOF (otoferlin)
- ADRA1A (adrenoceptor alpha 1A)
- TCP11L1 (t-complex 11 like 1)

Set: CPC016 HEPG2 6H-arctigenin-10.0
